Organism: Mus musculus
Source: Enrichr library RNAseq Automatic GEO Signatures Mouse
Set type: genes differentially expressed between conditions of a GEO RNA-seq study

Up-regulated or higher (250):
Gm13772, Cav3, Mybph, Gm13453, Cgnl1, Actn2, Zdbf2, Ptgr2, Tcap, Ablim3, Myom2, Pgm5, Armh4, Pkhd1, Col4a1, Cd109, Glul, Plekha7, Srl, Mybpc1, Fkbp5, Cgn, Smpx, Gm2223, Mylk4,
Sort1, Fsd2, Klhl40, Gjd4, Atp2a1, Gm7729, Amotl1, Trdn, Fgf21, Tecrl, Hk2, Myh1, Tmod1, Mgp, Spats2l, Pold4, mt-Nd5, Abca8b, Sipa1l2, Traf3ip3, Tceal7, Abcc9, Acsl1, Myh3, Fhip1a,
Klhl41, Il11ra1, Gm28635, Sgcg, Tmem117, Ppp1r3a, Gm42855, Tnni1, Fbxo40, Prkag3, Ryr1, Gm21596, Txlnb, Cacna2d1, Hexa, Zbtb20, Bex1, Mustn1, 3425401B19Rik, Gprc5c, Galnt5, Fn3k, Gm28439, Tnik, Pcca,
Tnnt3, Stim1, Hectd2, Gm6501, Myh8, Nanp, Ampd1, mt-Nd2, Kank1, Fzd4, Abca1, Tor3a, Hecw2, Lpl, Cdkn1c, Dmd, Afap1l1, Casq2, Septin4, Prkaa2, Coq8a, Pacsin3, Pfkm, Gm10156, Col6a1,
Slc2a4, Arrdc3, Adamts15, Mef2c, Hspb2, Atp1a2, Cavin4, Hrc, Coro6, Pbxip1, Plce1, Higd1a, Tnnc1, Egr1, Ckm, Lrtm1, Myf6, Oxct1, Csrp3, Adprhl1, Mtrnr2l7, P4ha1, Itgb1bp2, Gyg1, Cmya5,
Agl, Hjv, Mstn, Tm6sf1, Pdp1, Xirp2, Col1a1, Best3, Myh4, Pdgfrb, Lmod2, Zbed6, Bhlhe40, Atp5me, F830016B08Rik, Trim72, Myl4, Tceal3, Fabp3, Capn3, Loxl1, Esrrg, Hspb3, Fhl1, Ugp2,
Sh3bgr, Foxred2, Nrk, Asb15, Tmsb15a, Mylpf, Col5a3, Setbp1, Zbtb16, Gm7332, Lrrc39, Srgap1, Rtl3, Myl6b, Gm10182, Tbc1d7, Pygm, Zfp708, Frmd4b, Myot, Rab40b, B3galt2, Atp2b4, Etl4, Tnnc2,
Acsl6, Lmcd1, Anxa11, Cacna1s, Pde2a, Col12a1, Sccpdh, Apobec2, Sorbs1, Ttl, Casq1, Nrbp2, Ckmt2, Crip1, Wdr44, Bnip3, Sypl2, Trmt112-ps2, Pcdhgc5, Ankrd23, Myom1, Tnnt2, Lmod3, Lix1, Tmprss11g,
Maged2, Dhrs7c, Egr3, Myh7b, Syap1, Limch1, Myl1, Sptb, Trim63, Capn6, Anxa5, Heyl, Scn3b, Cox6a2, Rpl15-ps6, Ppargc1a, mt-Nd4l, Hspb7, Myh7, Obscn, Emp1, Neb, Igf1, Olfml2a, Gdf6,
Arhgap20, Cpeb3, Klf9, Pdk1, Mb, Tceal5, Map1a, Mpc1, Sorbs2, Rbfox1, Dtna, Scn4a, Fhod3, Dclk1, Ppp1r14c, Mcu, Gbp6, Myoz2, Islr, Gm4735, Tmem182, Slc16a3, Dcdc2c, Jph1, Gm9174

Down-regulated or lower (250):
1700088E04Rik, 5830417I10Rik, Aacs, Acad10, Ackr3, Actb, Actg1, Adamts4, Adgrg3, Adrm1, Afap1, AI846148, Alg1, Alox5, Arf3, Arhgap39, Arhgef16, Arnt2, Asf1b, Aspg, Asphd2, Ass1, Atoh8, Atp1a1, Atp6v0c,
Atp6v1g1, Atxn2, Auts2, B3gnt8, Brd4, Cacng4, Camk1g, Carhsp1, Cdc42bpb, Cdc7, Cdk2ap1, Cdkl2, Cerk, Cherp, Cnksr3, Cpap, Crtam, Csad, Csk, Cspg4, Cul7, Cuta, Dagla, Dchs1, Ddr1,
Degs2, Dhcr24, Dhx37, Diras1, Dlk2, Dll1, Dlx2, Dok7, Dpysl3, Dusp9, Dynap, Elavl1, Eno1b, Epb41l3, Esco2, Eya2, Fasn, Fbl-ps2, Fibcd1, Fkbp1a, Flnb, Foxp1, Fscn1, Furin, Fxn,
Fzd6, Gale, Gata2, Gfra1, Gm10110, Gm12366, Gm12751, Gm12918, Gm13461, Gm14410, Gm15429, Gm16042, Gm18025, GM20388, Gm20479, Gm20521, GM20721, Gm21970, Gm28036, Gm28557, Gm29216, Gm45140, Gm6375, Gm6741, Gm7367,
Gm9531, Gm9761, Gse1, Gtf2h4, Heatr6, Hid1, Hip1r, Hmgn2-ps, Hmgxb3, Hmox1, Hsd17b7, Htra2, Icmt, Idi1, Igsf11, IL1F9, Il34, Ints1, Ints3, Ipo13, Irf2bp1, Itgb4, Jag2, Kat8, Khdc4,
Kif1a, Laptm5, Ldlr, Lfng, Llgl1, Lrp5, Lyset, Macc1, Maml2, Map1s, Maz, Mcc, Megf6, Mfge8, Mfsd2a, Mpzl1, Mroh1, Mrpl34, Mrpl44, Msmo1, Mtch1, Myadm, Myocd, Myod1, Nat8f1,
Ncs1, Nectin1, Olfm1, Id3, Ormdl2, Otub1, Parvb, Pcdhga8, Pde4a, Pfn1, Phrf1, Pim3, Pisd-ps2, Pkm, Plcb3, Plxna1, Pmf1, Pom121, Ppp1r14b, Ppp1r16b, Ppp1r2-ps2, Prex1, Ptk2b, Ptk7, Pwwp2b,
Rasa4, Raver1, Rbpms2, Rin3, Rnf19b, Rnf24, Rnf25, Rpl27-ps3, Rps2-ps10, Sac3d1, Scn5a, Sdc3, Selp, Sema4d, Senp3, Serpinf1, Sf3b4, Sfmbt1, Sirt3, Slc12a7, Slc16a1, Slc17a8, Slc25a10, Slc29a1, Slc38a7,
Slc44a2, Slc6a6, Smad9, Sorcs2, Sp7, Sqle, Srf, Srpx2, Ssc5d, St3gal1, Sult2b1, Syk, Syt13, Syvn1, Tafa5, Tax1bp3, Tdp1, Tex261, Thbs1, Tiam1, Tiam2, Tle5, Tmem151a, Tmem158, Tmem170,
Tmem216, Tnfrsf1b, Tnk2, Tox2, Traf4, Trim28, Tro, Trp53i11, Trpm2, Ttll12, Tubb3, Tubb5, U2af2, Ubald1, Ubqln4, Ugcg, Wdr6, Wdr81, Zbtb8a, Zfp1010, Zfp324, Zfp341, Zfp467, Zhx3, Zswim4

Set: Attenuated Muscle Necroptosis Dystrophic GSE134131 1
Study: GSE134131
